AD-86-XL96_0.01uM
Homo sapiens, Harmonizome dataset NIBR DRUG-seq U2OS MoA Box Gene Expression Profiles

Dose=0.01uM, Lansoprazole, H+/K+-ATPase Inhibitors targeting ATP4A, ATP4B (Novartis, 3883)

Link: https://pubchem.ncbi.nlm.nih.gov/compound/3883
Set type: drug perturbation
Association: gene-drug perturbation associations by differential expression of gene following drug perturbation
Measurement: gene expression by RNA-seq

Increased expression (5):
- JPT1 (Jupiter microtubule associated homolog 1)
- MORF4L2 (mortality factor 4 like 2)
- CRTAC1 (cartilage acidic protein 1)
- RPL30 (ribosomal protein L30)
- RPS11 (ribosomal protein S11)

Decreased expression (2):
- SNAPC2 (small nuclear RNA activating complex polypeptide 2)
- CERS4 (ceramide synthase 4)
